Gene list: BRD-K22420708
Species: Homo sapiens
Database: Harmonizome dataset LINCS L1000 CMAP Chemical Perturbation Consensus Signatures
Set type: small molecule perturbation
Association: gene-small molecule associations by differential expression of gene following small molecule perturbation
Measurement: gene expression by L1000 assay

Increased expression (213):
SPR, HELLS, UNC45A, ADAMTS5, POF1B, DNAJB12, TTC23, CRYBG3, ERC2, UBAP2, IKBKG, MYO5C, IL22, REEP4, GPR157, CEP63, TRAIP, R3HDM2, SCRIB, ITPKA, SOBP, ZNF446, IL9, PPY, AVPI1,
OR11A1, DEPDC1B, CDC42BPB, PIN1P1, APBB3, ZC3H14, TMPRSS5, OR3A3, DENND3, MYO7B, GHSR, LIMK2, AGRN, CACNA1D, NOL8, SLC24A3, NYX, TIAM2, BICRA, APOL5, IVD, GINS3, SHCBP1, CTNND2, SLC4A8,
MAML3, JTB, DDX42, MTR, ADGRE1, TMEM164, SMC1A, MAP2, DENND5B, CRYBG1, AP5S1, ARIH1, CPSF6, ZSCAN16, ZNF770, PIK3C2B, DNAAF8, PCDH1, NECTIN1, USP3, RAB11FIP3, VIL1, TXNRD2, CELA2A, TRMT61A,
NR5A1, STRADA, CLDN1, FTO, HTR3A, PON2, BRCA1, AFF2, SNAPC4, RAB21, MKI67, DDRGK1, CD80, TNN, UPK3A, MISP, PPCDC, ZNF696, TRIM15, LGR4, FANCI, WBP4, TUBBP5, CTRL, NR2F2,
MRPS11, ADGRB3, ALLC, POU2F1, ACTMAP, RPS27A, KAT6B, PLXNB3, JADE3, DCUN1D2, NUDT9, PPP2R2B, BRCA2, SERPINA1, TACC2, DNPEP, KIFC3, PLIN4, CGB3, CLN6, PARPBP, CD70, BCAT2, SRSF6, GPLD1,
ZSCAN2, SOX18, AEN, SMG7, CACNB3, INS, ATXN3, PTPRS, SNX29P2, PLA2G7, CELA3B, SORL1, PNLIP, PSPC1, SLC8B1, GUCY2C, CAPN11, PCDH8, RNF186, FDXR, ENTREP2, TIGAR, NDUFB2-AS1, PUDP, COX5A,
PTGER3, IZUMO4, AMPH, SGPL1, NRL, MSL3, RAB20, MPHOSPH9, MKNK2, ZNF444, COMMD4, IL21R, MTCL2, GTSE1, DAPK1, MYT1L, FOXJ3, ZNF839, AJAP1, DGAT1, MYO19, IL26, MRPL46, KIF15, ITPK1,
RTEL1, CDC42EP4, ZNF706, KCNK13, CUX1, MCMBP, RPS14P3, BNC2, CYP3A5, PPP2R2D, POMT2, HTN3, GAS2, HNF4A, CNTLN, CPA1, MKRN3, PALMD, LEP, GARRE1, RPS26, CHAT, THSD7A, SLC6A14, ZNF692,
FAM174C, DRD4, STIMATE, GREB1, MYO1E, PILRA, RAB15, ALOX12B, MYO1A, SFPQ, RAB5A, INTS11, ZNF16

Decreased expression (175):
GLOD4, CISD1, UBE2C, FYN, PRCP, RYK, CTSB, BCL7B, RNASE6, VEGFC, TRIM13, TNC, PSMB6, CYTL1, ECHDC3, RRAGB, PPP2CB, UBA6, COX8A, KCNG1, CCND3, RAB27A, KIT, DRAP1, TBC1D1,
PSMB1, EFHD1, PCOLCE, ITGB1, MLF1, TIMP3, UBE2G1, LEPR, AFF4, B4GALT1, CD22, UBE2L6, PIGK, SLN, COL6A3, CCL19, KDSR, ACTR3, HIPK3, PTPN22, CYP1A2, PPFIA4, HDAC2, CCL21, TPD52L1,
GPD2, AFF3, RCAN1, SMARCA1, CST6, DLG2, HAMP, CD5L, FCMR, SLC20A2, MYOC, ENAH, COL6A1, UXT, CLTA, DUOX1, MSN, CYP2E1, HLA-DMA, HLA-C, PRKAG2, CLDN7, GSR, KRT33B, AQP1,
NAV2, NIPSNAP2, F8, GRHPR, BEX4, GPX7, CLEC4M, GIMAP5, SERPINE2, GALNT14, RDH16, COX7A1, MGP, SELL, POTEKP, MYL12A, EIF3I, GTF2E2, MKLN1, ARNT2, TPST2, HTRA1, ACTC1, APBB1IP, EYA1,
LTB, H2BC5, TCN2, AZGP1, AK2, CSF1, PAM, PTPRC, CNN3, STYXL1, PLOD1, GAL, P3H2, PSMB3, NMU, CD9, CETP, ERMP1, TOR1AIP1, VIM, PEF1, HPX, TMEM248, CYP3A4, WNT16,
LTF, UAP1, COTL1, ADH1A, CYP2C8, DNPH1, TWSG1, ART1, C8A, HLA-F, HCP5, STIM1, ITGB7, DLG1, RCAN2, MPC2, ARMCX2, FTL, CXCR4, LARP6, HABP2, ASB8, GABRP, GPSM3, SIPA1,
KCTD20, PDE6B, TPM1, ARL2, CFHR2, P4HA1, HLA-F-AS1, PCMT1, MEA1, MAF, B4GALT3, ITGAL, LGALS9, ACKR5, CALU, APLP2, DOK2, ACAP1, STK32B, THAP12, KCNMA1, S100A9, DOCK10, DLX5, RBM4B
